Organism: Homo sapiens
Source: CM4AI KOLF21J CRISPRi Gene Perturbation Atlas, Harmonizome

Up-regulated genes (195):
NYAP2, RSPO3, UBA7, ITGB4, PDE4D, PAX4, FXYD3, GASK1B, PSMC6, C2orf80, BRD1, MCTS1, GARIN6, KCNK9, SP7, LAPTM5, TUBB8, PRR29, RBBP7, CYB561D2, STARD5, IL23A, PERM1, P2RX2, VEGFD,
DUSP29, CES4A, CXCR6, ALOX15, CHI3L2, PCDHB13, ACAA2, RBP4, DYNAP, GNAI3, WFDC9, B4GALNT4, MFAP1, AVPR1B, THSD8, OR14A16, GORASP1, ST3GAL3, TRAF3IP3, C10orf90, DRC1, ZP2, MSMP, LRRC3, PADI6,
NLGN3, GPT, RAP2C, FAM24B, GCNT3, TGM3, SLCO2B1, LCNL1, FGF10, GGN, RIN1, PKNOX1, PRAG1, STK32B, SLC26A9, C3orf85, ADGRG7, EGFR, UBR1, H2AC19, TOP2A, TGFBR3, FAM181B, MCTP1, LYZL4,
TECRL, NBEA, RGCC, RXFP2, EXTL1, DUOXA1, GNLY, CEACAM8, COX7C, TIGD3, PAICS, PNLDC1, ELOA2, LRRC63, MSX1, DRD2, MKI67, SIGLEC10, STON1, SLC16A6, TAS1R2, HHEX, ZIC4, FMO3, EPX,
RPS8, RP1, FOXR1, SLC9C1, SLX1A, TFEC, GPR6, SPANXC, KCNH4, LRRC74B, PTGFR, GOLGA6L4, POU6F2, LOC124906010, ERMN, TMPRSS3, KLK14, KLK15, BMP8A, GCGR, FRG2C, STRADA, NOSTRIN, PRRT1B, KHDC3L,
TMEM100, RPL19, ZPBP, TBC1D22B, DDC, BCKDHB, SPMIP10, STAB2, RGS7, C1orf162, OCM, GPR61, NOL12, MYF6, NWD2, COG6, GARIN1A, AGTR1, SLC4A9, IRS4, PGBDF, CCR3, ZAR1, MYOT, CSAG3,
PPP1R14C, KCNA2, LGALS14, PODN, GFRA3, C5orf47, ITIH6, C11orf16, TNNI1, MRLN, TEX36, RIMS2, GRAP2, DNAH12, SLC22A24, PLCZ1, TLR5, CRB1, PRG4, CCDC78, C19orf38, POU5F2, PRRX2, ZKSCAN2, DNASE2,
ATP4B, CUZD1, TMEM225B, THTPA, NOBOX, ENTHD1, SPATA9, MUSK, ZNF503, SLC15A5, NUTM2F, C1GALT1C1L, DHRS2, NBPF26, SETD1A, ITPKA, CD226, OVCH1, ZC3H14, MMP14

Silenced gene: STYX
